Organism: Homo sapiens
Source: Harmonizome dataset LINCS L1000 CMAP Signatures of Differentially Expressed Genes for Small Molecules
Set type: small molecule perturbation
Association: gene-small molecule associations by differential expression of gene following small molecule perturbation
Measurement: gene expression by L1000 assay

Increased expression (150):
- 1060P11.3
- ACBD3 (acyl-CoA binding domain containing 3)
- ADM (adrenomedullin)
- AKT3 (AKT serine/threonine kinase 3)
- AMOTL2 (angiomotin like 2)
- ARAP2 (ArfGAP with RhoGAP domain, ankyrin repeat and PH domain 2)
- AREG (amphiregulin)
- ARID4B (AT-rich interaction domain 4B)
- ATF1 (activating transcription factor 1)
- ATF3 (activating transcription factor 3)
- ATP8A1 (ATPase phospholipid transporting 8A1)
- BIRC2 (baculoviral IAP repeat containing 2)
- BTG1 (BTG anti-proliferation factor 1)
- CA2 (carbonic anhydrase 2)
- CASC3 (CASC3 exon junction complex subunit)
- CCN1 (cellular communication network factor 1)
- CCN2 (cellular communication network factor 2)
- CD55 (CD55 molecule (Cromer blood group))
- CDC42EP3 (CDC42 effector protein 3)
- CDK19 (cyclin dependent kinase 19)
- CDK6 (cyclin dependent kinase 6)
- CDKN1A (cyclin dependent kinase inhibitor 1A)
- CEBPA (CCAAT enhancer binding protein alpha)
- CELF2 (CUGBP Elav-like family member 2)
- CFLAR (CASP8 and FADD like apoptosis regulator)
- CHIC2 (cysteine rich hydrophobic domain 2)
- CHST2 (carbohydrate sulfotransferase 2)
- CLEC2B (C-type lectin domain family 2 member B)
- CREBBP (CREB binding lysine acetyltransferase)
- CSGALNACT2 (chondroitin sulfate N-acetylgalactosaminyltransferase 2)
- CUL5 (cullin 5)
- CYFIP2 (cytoplasmic FMR1 interacting protein 2)
- DAAM1 (dishevelled associated activator of morphogenesis 1)
- DDB2 (damage specific DNA binding protein 2)
- DDX10 (DEAD-box helicase 10)
- DDX3Y (DEAD-box helicase 3 Y-linked)
- DKK1 (dickkopf Wnt signaling pathway inhibitor 1)
- DNAJB2 (DnaJ heat shock protein family (Hsp40) member B2)
- DRAM1 (DNA damage regulated autophagy modulator 1)
- DST (dystonin)
- DUSP1 (dual specificity phosphatase 1)
- DUSP4 (dual specificity phosphatase 4)
- DUSP6 (dual specificity phosphatase 6)
- EFEMP1 (EGF-like fibulin extracellular matrix protein 1)
- EFNA1 (ephrin A1)
- EGFR (epidermal growth factor receptor)
- EGR1 (early growth response 1)
- EGR2 (early growth response 2)
- EGR3 (early growth response 3)
- EHD1 (EH domain containing 1)
- ELL2 (elongation factor for RNA polymerase II 2)
- F3 (coagulation factor III, tissue factor)
- FAS (Fas cell surface death receptor)
- FOSB (FosB proto-oncogene, AP-1 transcription factor subunit)
- FOXO3 (forkhead box O3)
- FZD6 (frizzled class receptor 6)
- GADD45A (growth arrest and DNA damage inducible alpha)
- GADD45B (growth arrest and DNA damage inducible beta)
- GALC (galactosylceramidase)
- GATAD1 (GATA zinc finger domain containing 1)
- GEM (GTP binding protein overexpressed in skeletal muscle)
- GLUL (glutamate-ammonia ligase)
- GOLGA8H (golgin A8 family member H)
- GSE1 (Gse1 coiled-coil protein)
- HBEGF (heparin binding EGF like growth factor)
- HMOX1 (heme oxygenase 1)
- IER2 (immediate early response 2)
- IER5 (immediate early response 5)
- IRS2 (insulin receptor substrate 2)
- JMJD1C (jumonji domain containing 1C)
- KAT6B (lysine acetyltransferase 6B)
- KCNN4 (potassium calcium-activated channel subfamily N member 4)
- KDM3A (lysine demethylase 3A)
- KDM5B (lysine demethylase 5B)
- KDM5D (lysine demethylase 5D)
- KLF10 (KLF transcription factor 10)
- KLF6 (KLF transcription factor 6)
- KLF7 (KLF transcription factor 7)
- KLF9 (KLF transcription factor 9)
- KYNU (kynureninase)
- LAMB3 (laminin subunit beta 3)
- LAMC2 (laminin subunit gamma 2)
- LGALS3 (galectin 3)
- LIF (LIF interleukin 6 family cytokine)
- MAFF (MAF bZIP transcription factor F)
- MARCKS (myristoylated alanine rich protein kinase C substrate)
- MBNL2 (muscleblind like splicing regulator 2)
- MCL1 (MCL1 apoptosis regulator, BCL2 family member)
- MED13 (mediator complex subunit 13)
- MGLL (monoglyceride lipase)
- MIR22HG (MIR22 host gene)
- MXI1 (MAX interactor 1, dimerization protein)
- MYC (MYC proto-oncogene, bHLH transcription factor)
- NEDD9 (neural precursor cell expressed, developmentally down-regulated 9)
- NFE2L2 (NFE2 like bZIP transcription factor 2)
- NFKB2 (nuclear factor kappa B subunit 2)
- NFKBIA (NFKB inhibitor alpha)
- NOTCH2NLA (notch 2 N-terminal like A)
- NR1D2 (nuclear receptor subfamily 1 group D member 2)
- NR3C1 (nuclear receptor subfamily 3 group C member 1)
- NR4A2 (nuclear receptor subfamily 4 group A member 2)
- NR4A3 (nuclear receptor subfamily 4 group A member 3)
- NUP58 (nucleoporin 58)
- PLPP3 (phospholipid phosphatase 3)
- PPP1R15A (protein phosphatase 1 regulatory subunit 15A)
- PTP4A1 (protein tyrosine phosphatase 4A1)
- PTPRZ1 (protein tyrosine phosphatase receptor type Z1)
- QKI (QKI, KH domain containing RNA binding)
- RAPGEF2 (Rap guanine nucleotide exchange factor 2)
- RASGRP1 (RAS guanyl releasing protein 1)
- RBM34 (RNA binding motif protein 34)
- RELB (RELB proto-oncogene, NF-kB subunit)
- REV3L (REV3 like, DNA directed polymerase zeta catalytic subunit)
- RFTN1 (raftlin, lipid raft linker 1)
- RGCC (regulator of cell cycle)
- RIOK3 (RIO kinase 3)
- RND3 (Rho family GTPase 3)
- RNMT (RNA guanine-7 methyltransferase)
- RPS27L (ribosomal protein S27 like)
- RRAS2 (RAS related 2)
- RSL1D1 (ribosomal L1 domain containing 1)
- SAMD4A (sterile alpha motif domain containing 4A)
- SERPINE1 (serpin family E member 1)
- SFTPB (surfactant protein B)
- SIRT1 (sirtuin 1)
- SLC30A1 (solute carrier family 30 member 1)
- SLC31A2 (solute carrier family 31 member 2)
- SMAD3 (SMAD family member 3)
- SNAPC1 (small nuclear RNA activating complex polypeptide 1)
- SNX11 (sorting nexin 11)
- SOCS2 (suppressor of cytokine signaling 2)
- STAG2 (STAG2 cohesin complex component)
- SWAP70 (switching B cell complex subunit SWAP70)
- SYNJ2 (synaptojanin 2)
- TBX2 (T-box transcription factor 2)
- TMEM158 (transmembrane protein 158)
- TNFRSF10B (TNF receptor superfamily member 10b)
- TNFRSF12A (TNF receptor superfamily member 12A)
- TNIP1 (TNFAIP3 interacting protein 1)
- TOMM20 (translocase of outer mitochondrial membrane 20)
- TRIB1 (tribbles pseudokinase 1)
- TUFT1 (tuftelin 1)
- UBXN7 (UBX domain protein 7)
- UGDH (UDP-glucose 6-dehydrogenase)
- VEGFA (vascular endothelial growth factor A)
- VEZF1 (vascular endothelial zinc finger 1)
- WEE1 (WEE1 G2 checkpoint kinase)
- ZMAT3 (zinc finger matrin-type 3)
- ZNF185 (zinc finger protein 185 with LIM domain)
- ZNF274 (zinc finger protein 274)

Decreased expression (136):
ACOT7 ADD3 ADI1 AEBP1 AGR2 AHCYL1 ALG8 ARG2 ASNS BRCA1 C3 CACYBP CALD1 CALM1 CCND3 CDC25A CDC6 CEACAM1 CENPS CETN2 CFB CFH CHEK2 CLIC4 COL1A2
COL3A1 CP CXCL5 DDIT4 DEFB1 DEPTOR DHCR24 DHCR7 DNM1 DPYSL2 DSCC1 DTL E2F2 EBP EIF4EBP1 FEN1 FGFR4 FHL1 FKBP11 FN1 GALNT12 GINS1 GINS2 GPX3 HADH
HAT1 HMGCS1 HS3ST1 HSPA1A IGL ITGB1BP1 KAZN LAPTM4B LCN2 LEF1 LIG1 LIPA LRRN3 LYZ MAD2L1 MCM10 MCM3 MCM5 MCM6 MCUB MDK MLPH MX1 MYBL2 MYCBP
MYLK NLRP2 NQO2 PBK PCK1 PCK2 PDIA4 PDZK1 PEBP1 PECR PEG10 PGD PHGDH PIR PLA2G2A PLCB3 PRAME PRKAR2B PSAT1 PSPH PTGDS PYCR1 QPRT RANBP1 RARRES1
RBP4 RBPMS RFC5 RGS1 RRM2 SAMM50 SCD SCGB1D2 SCGB2A1 SERPING1 SKIC8 SKP2 SLC1A4 SLC27A2 SNAP25 SNRNP25 SORBS1 SORD SPP1 SRM STEAP1 STMN1 TF TFDP1 TIMELESS
TMEM14A TMEM97 TNFRSF25 TNFSF10 TPM2 TSPAN13 TUBG1 VAV3 VRK1 VTCN1 YWHAB

Set: BRD-K72636697_QL-X-138_A549_24_h_10_um
